# HIPK3

Organism: Homo sapiens
Source: Harmonizome dataset CM4AI KOLF21J CRISPRi Gene Perturbation Atlas
Set type: gene perturbation
Association: gene-gene perturbation associations by differential expression of gene A following perturbation of gene B
Measurement: gene expression by RNA-seq

homeodomain interacting protein kinase 3.  (NCBI Entrez Gene Database, 10114)

Increased expression (212):
DTHD1, CD19, SPINK4, RGS7BP, LYST, DGAT2L6, CASP4, SLC25A41, GSTM5, DAPP1, MS4A4E, COLEC10, FAM170A, COX7A1, TBX22, TAS2R5, TPBGL, GPR75, HMGCLL1, NAPSA, FAM180A, HBA1, PDE7B, FOLR2, HLA-DPA1,
OVCH2, SP6, SP5, ITIH2, NMUR1, ARSH, PANO1, CCDC83, LGALS9, FAM216B, ASB12, GPR21, ANKRD34A, TRAT1, ANKRD10, TRPV5, CA7, NT5E, PRKAA1, GPT, LOC107986837, GOLGA6L7, SELE, CES4A, ALDOB,
GPX6, AK7, PNLIPRP3, ZNF229, TBC1D3L, CBLIF, CCNP, SPMIP9, CIMIP4, FAM240C, LINC02893, CSP2, CIMIP3, LOC124903233, LHFPL7, PPDPFL, SLC2A9, LOC124900192, TMPRSS4, PIWIL2, PIWIL3, TFEC, SCRT1, GOLGA7B, CALCA,
TNFRSF18, MAP1LC3C, DMP1, CLDN23, GLIPR1L2, TMPRSS3, VASP, RDH8, UGT2B7, VSIG2, ACE2, SAMD11, OOSP1, RBM44, RHOXF2, CD34, MC5R, SPANXC, AQP8, CLRN1, DNAJC12, KLHL41, MAB21L2, MAB21L1, DRD5,
SHISA9, PIH1D2, EFCAB9, CEBPG, ANKRD33, TBC1D26, TMIGD2, ZMYND15, GNG8, ACOX1, BRDT, EDN3, ZNF541, AGXT2, KLK14, INSL4, SERPINB7, BCL6, IL24, OTP, CASQ1, LMX1B, ACSS1, OR52N1, SLC25A34,
CALCOCO2, LHX2, FBXO40, NTF4, FSHR, MESP1, TPPP3, PLA2G12B, GPR61, PENK, NCR3, SPAG11A, LANCL3, ICAM5, NLRP1, ST18, CYP3A43, TTC36, TGM4, ADAM21, TAS2R46, SLC38A11, POPDC2, CHRDL2, TRAF3IP3,
OXER1, TMPRSS15, GPRASP1, EPN3, USP17L7, C16orf54, ROM1, ISLR2, POTEE, GH1, DEFB134, GHRH, C17orf75, DCST2, SLC4A1AP, DEXI, ADAMTSL1, MYL5, ATP2A1, ESRRG, PAF1, FAM131A, ZNF626, MMP25, RBPMS2,
APOOL, TIMM29, TMEM143, SCUBE2, EQTN, ROBO1, CCNE1, S1PR5, PARP3, RAD52, ZNF90, SNX14, RNASET2, GGPS1, TDRD5, KIF16B, APOBEC3D, DIMT1, TFB1M, TMEM35A, MYBL2, GTF2IRD1, LYAR, LIN7C, ZNF704,
SLC27A6, ACTN2, ZBTB7B, SPINT2, CALN1, WDR48, MPP7, NUCLEOLIN, SAE1, SMS, NHLRC2, TMC1

Decreased expression (91):
LRP6, CC2D2B, GBGT1, HYKK, TTLL10, RFX4, SAC3D1, MANEA, DNAI1, SOX21, HIPK3, RBM34, ZNF25, WASHC5, ILDR1, PLIN4, PTGR3, ATP7A, PGGHG, ZBTB49, PIGV, KIRREL2, PYCR3, INPP1, CPT1B,
ENPP2, PPP1R3E, ATP2B2, GALM, FXR2, MAFB, MOB1A, THUMPD2, PDGFA, C1D, TMEM169, FNIP2, PAQR9, RPS6, NPPC, BTN1A1, PNMA8B, TBX6, CLDN14, TMSB15C, WNT16, NDUFV1, PGA5, GDA, SCIMP,
PTPRB, GARIN2, PCDHB4, SOX30, PADI3, CD8B, IFI16, KCNK1, CDC20B, BTNL8, DGCR6, PRPH2, FAM151A, PFKFB1, WNT3A, TRPC6, CPM, CD68, ANAPC4, RTL6, CYCS, B3GALT6, COX7A2, MPPE1, ATL1,
FARP1, SKA3, TMEM216, LDLRAD4, RNF167, RNF32, IRF6, BIK, ACSS2, TADA1, CAPN1, ING2, KLHDC2, ARID5B, GPRC5C, TOLLIP
